# Genes Down-Regulated In Oligodendrocytes Of zQ175DN Vs WT PMID32681824

Organism: Mus musculus
Source: Enrichr library HDSigDB Mouse 2021
Set type: gene signatures collected for Huntington's disease research
Resource: https://www.hdinhd.org/

Genes (72):
- Adipor2 (adiponectin receptor 2)
- Ank2 (ankyrin 2, brain)
- Aplp1 (amyloid beta precursor like protein 1)
- Apoe (apolipoprotein E)
- Aspa (aspartoacylase)
- Atp2b1 (ATPase, Ca++ transporting, plasma membrane 1)
- Cdc37l1 (cell division cycle 37-like 1)
- Cdk19 (cyclin dependent kinase 19)
- Cldn11 (claudin 11)
- Clmn (calmin)
- Cst3 (cystatin C)
- Dock10 (dedicator of cytokinesis 10)
- Edil3 (EGF-like repeats and discoidin I-like domains 3)
- Elmo1 (engulfment and cell motility 1)
- Enpp2 (ectonucleotide pyrophosphatase/phosphodiesterase 2)
- Erbin (Erbb2 interacting protein)
- Fa2h (fatty acid 2-hydroxylase)
- Fmnl2 (formin-like 2)
- Fnbp1 (formin binding protein 1)
- Frmd5 (FERM domain containing 5)
- Fth1 (ferritin heavy polypeptide 1)
- Gab1 (growth factor receptor bound protein 2-associated protein 1)
- Gatm (glycine amidinotransferase (L-arginine:glycine amidinotransferase))
- Gjc3 (gap junction protein, gamma 3)
- Gpm6b (glycoprotein m6b)
- Grm3 (glutamate receptor, metabotropic 3)
- Hecw2 (HECT, C2 and WW domain containing E3 ubiquitin protein ligase 2)
- Il33 (interleukin 33)
- Kif13b (kinesin family member 13B)
- Kirrel3 (kirre like nephrin family adhesion molecule 3)
- Klhl2 (kelch-like 2, Mayven)
- Magi2 (membrane associated guanylate kinase, WW and PDZ domain containing 2)
- Mal (myelin and lymphocyte protein, T cell differentiation protein)
- Map7 (microtubule-associated protein 7)
- Mapt (microtubule-associated protein tau)
- Mast4 (microtubule associated serine/threonine kinase family member 4)
- Mbnl2 (muscleblind like splicing factor 2)
- Mbp (myelin basic protein)
- Mobp (myelin-associated oligodendrocytic basic protein)
- Nkain2 (Na+/K+ transporting ATPase interacting 2)
- Pak5 (p21 (RAC1) activated kinase 5)
- Pcdh9 (protocadherin 9)
- Pde4b (phosphodiesterase 4B, cAMP specific)
- Penk (preproenkephalin)
- Pex5l (peroxisomal biogenesis factor 5-like)
- Phlpp1 (PH domain and leucine rich repeat protein phosphatase 1)
- Plcl1 (phospholipase C-like 1)
- Plp1 (proteolipid protein (myelin) 1)
- Ppp1r16b (protein phosphatase 1, regulatory subunit 16B)
- Pstpip2 (proline-serine-threonine phosphatase-interacting protein 2)
- Ptgds (prostaglandin D2 synthase (brain))
- Ptn (pleiotrophin)
- Ptprd (protein tyrosine phosphatase receptor type D)
- Ptprk (protein tyrosine phosphatase receptor type K)
- Rtn4 (reticulon 4)
- Slain1 (SLAIN motif family, member 1)
- Slc24a2 (solute carrier family 24 (sodium/potassium/calcium exchanger), member 2)
- St18 (suppression of tumorigenicity 18)
- St6galnac3 (ST6 (alpha-N-acetyl-neuraminyl-2,3-beta-galactosyl-1,3)-N-acetylgalactosaminide alpha-2,6-sialyltransferase 3)
- Tbc1d5 (TBC1 domain family, member 5)
- Tmeff2 (transmembrane protein with EGF-like and two follistatin-like domains 2)
- Tmod2 (tropomodulin 2)
- Trim2 (tripartite motif-containing 2)
- Tspan2 (tetraspanin 2)
- Ttll7 (tubulin tyrosine ligase-like family, member 7)
- Ttr (transthyretin)
- Vmp1 (vacuole membrane protein 1)
- Wnk1 (WNK lysine deficient protein kinase 1)
- Ypel2 (yippee like 2)
- Zbtb16 (zinc finger and BTB domain containing 16)
- Zdhhc20 (zinc finger, DHHC domain containing 20)
- Zeb2 (zinc finger E-box binding homeobox 2)

Study: PMID:32681824
